# CPC007 VCAP 24H-ncgc00183371-01-10.0

Organism: Homo sapiens
Source: Enrichr library LINCS L1000 Chem Pert
Set type: genes differentially expressed after treatment with a drug or compound
Resource: https://clue.io/

Up-regulated or higher (152):
AASS ABCA4 ACTB ADAM11 ADH5 AK2 ALDOB ALOX5AP AMDHD2 AMT AMZ2 ANKRA2 ANKRD12 APMAP APOE APPBP2 ARHGAP28 ARHGAP32 ARHGAP33 ARHGAP35 ARL4D ASMT ATP13A3 ATP2B1 ATP5F1D
ATP5MJ ATP8A1 AURKA B9D2 BATF BLCAP BMP3 C11orf71 C5 CA12 CACNA1I CACNG4 CACNG5 CALM3 CALU CAPN10 CAPRIN1 CASKIN2 CASP6 CCDC25 CCDC92 CD40 CD55 CD81 CDC14A
CDHR1 CELF3 CEP170 CEP72 CEP97 CLCN7 CLEC7A CLN3 CLTA CNMD COL1A1 CYP2R1 DCAF11 DHRS12 DNAH6 DNAJC6 DSG2 DYNC1LI1 EDEM3 EGOT EIF1AX EN1 EP300 EPOR EPS8
ERAL1 ERLIN1 ESR1 ESYT1 ETAA1 FAM131B FBXL12 GABRB3 GHR GLP2R GPR107 GRN GUF1 GULP1 HADHA HBB HEMK1 HHEX HNF4G HNRNPA3 HOMER2 HS3ST1 HTR5A HUS1 IL22RA1
ITGB3 ITGB5 ITGB6 JPT2 JUN KCNJ16 KIF2C LDB1 LILRB3 LOXL1 LSM14A LYRM1 MEST MFSD1 MYLK NKAPD1 NOC2L NOTCH1 NOX4 NPBWR2 NPEPL1 NPY NR4A3 NRF1 PKLR
PKP3 PMP22 PRCP PTGDR PTK2B PTN PTPN22 PTPRC RBM15B REEP4 RPA1 RPAP1 RREB1 SIRT3 SKIC2 SORBS3 SOX11 SPACA9 SPAG7 ST8SIA3 SYNGR3 TMEM97 TRIM13 WNT7A WSB2
XK ZNF132

Down-regulated or lower (65):
- ABHD2 (abhydrolase domain containing 2, acylglycerol lipase)
- ABHD6 (abhydrolase domain containing 6, acylglycerol lipase)
- ACTB (actin beta)
- ACTL7A (actin like 7A)
- ALDOA (aldolase, fructose-bisphosphate A)
- ARPC3 (actin related protein 2/3 complex subunit 3)
- ASGR1 (asialoglycoprotein receptor 1)
- ASS1 (argininosuccinate synthase 1)
- ATF7IP (activating transcription factor 7 interacting protein)
- ATP8B2 (ATPase phospholipid transporting 8B2)
- BAD (BCL2 associated agonist of cell death)
- BDH1 (3-hydroxybutyrate dehydrogenase 1)
- CALM3 (calmodulin 3)
- CAPZB (capping actin protein of muscle Z-line subunit beta)
- CASP3 (caspase 3)
- CDV3 (CDV3 homolog)
- CETN3 (centrin 3)
- CHIC2 (cysteine rich hydrophobic domain 2)
- CLEC1B (C-type lectin domain family 1 member B)
- CLINT1 (clathrin interactor 1)
- CMPK1 (cytidine/uridine monophosphate kinase 1)
- COG7 (component of oligomeric golgi complex 7)
- COPB2 (coat protein complex I subunit beta 2)
- CPNE3 (copine 3)
- CTTN (cortactin)
- DOK1 (docking protein 1)
- DSP (desmoplakin)
- EED (embryonic ectoderm development)
- EID1 (EP300 interacting inhibitor of differentiation 1)
- EIF4ENIF1 (eukaryotic translation initiation factor 4E nuclear import factor 1)
- ETNK2 (ethanolamine kinase 2)
- EVA1B (eva-1 homolog B)
- FASTKD2 (FASTK mitochondrial RNA regulator 2)
- FBN1 (fibrillin 1)
- FN3K (fructosamine 3 kinase)
- GAD1 (glutamate decarboxylase 1)
- GNA11 (G protein subunit alpha 11)
- GREB1 (growth regulating estrogen receptor binding 1)
- GRK3 (G protein-coupled receptor kinase 3)
- IFRD2 (interferon related developmental regulator 2)
- IFT122 (intraflagellar transport 122)
- JADE2 (jade family PHD finger 2)
- KAZALD1 (Kazal type serine peptidase inhibitor domain 1)
- KIF22 (kinesin family member 22)
- LILRB3 (leukocyte immunoglobulin like receptor B3)
- MAPKAPK2 (MAPK activated protein kinase 2)
- MYBL2 (MYB proto-oncogene like 2)
- MYL9 (myosin light chain 9)
- NPEPL1 (aminopeptidase like 1)
- NUS1P3 (NUS1 pseudogene 3)
- OXCT1 (3-oxoacid CoA-transferase 1)
- PAICS (phosphoribosylaminoimidazole carboxylase and phosphoribosylaminoimidazolesuccinocarboxamide synthase)
- RECK (reversion inducing cysteine rich protein with kazal motifs)
- SEC63 (SEC63 protein translocation regulator)
- SLF2 (SMC5/6 complex localization factor 2)
- SMNDC1 (survival motor neuron domain containing 1)
- TLE1 (TLE family member 1, transcriptional corepressor)
- TLR4 (toll like receptor 4)
- TMEM242 (transmembrane protein 242)
- TUBB6 (tubulin beta 6 class V)
- VPS72 (vacuolar protein sorting 72 homolog)
- ZMYM2 (zinc finger MYM-type containing 2)
- ZNF783 (zinc finger protein 783)
- ZNHIT2 (zinc finger HIT-type containing 2)
- ZNHIT6 (zinc finger HIT-type containing 6)
